Organism: Mus musculus
Source: Enrichr library RNAseq Automatic GEO Signatures Mouse
Set type: genes differentially expressed between conditions of a GEO RNA-seq study

Up-regulated or higher (250):
2200002D01Rik Ache Acss1 Acta1 Acta2 Actc1 Actn2 Adamts18 Adcy5 Akap8l Aldh1a1 Antxr2 Arhgap45 Arhgef28 Asb2 Ass1 Atp8a1 Bid Birc3 Bok Ca14 Cacnb2 Cacnb4 Cadps Calcoco1
Camk2n1 Cap2 Cav3 Ccdc141 Ccl2 Ccl7 Ccrl2 Cd55 Cd59a Cd82 Cdk15 Ch25h Chchd10 Chi3l1 Chpt1 Chrm2 Cobl Col4a6 Cox20 Cox6a1 Cox6a2 Cox7a1 Cox8a Cpe Cracdl
Csrp1 Csrp2 Ctnna1 Cxcl16 Dhrs7c Dnase1 Dok4 Dstn Dtna Ednra Efemp1 Eno3 Entrep1 Ephx1 Fbxl22 Fgf23 Filip1 Flot1 Fuca2 Gbe1 Gch1 Gcnt1 Gfra2 Gja3 Gk
Gm13889 GM28048 Gm29216 Gm5424 Gnai1 Gsg1l Gsta2 Gtsf1 Gucy1a1 Gucy1b1 Gyg1 H1f2 H2ac19 H4c8 Hacd1 Havcr2 Hcn4 Hdac9 Herc4 Hip1r Hmgn3 Hrc Hsd17b11 Hsd3b6 Hspb1
Icam1 Ifngr2 Iqsec2 Irag1 Irf2bpl Itgb1bp2 Bri3 Itpkb Itpr1 Jph2 Kat2b Kcng2 Kcnh7 Kcnj3 Kcnmb1 Lmo7 Lmod1 Lrrc2 Lrrc4 Mapk10 Mcpt4 Mfn2 mt-Nd6 Mt1 Mtmr14
Mvp Mybph Myh11 Myh6 Myh7 Myl1 Myl7 Myl9 Mylk Myo18b Myom1 Myom2 Myzap Nexn Nfkb2 Ninl Nptx1 Nrcam Obscn Otogl Palld Pam Pawr Pbxip1 Pdgfb
Pdlim4 Pfkm Pfkp Pgam2 Phyhip Pik3c2b Pink1 Pkig Pln Pltp Popdc2 Pou3f1 Ppp1r12b Ppp1r14c Prg4 Prl2c2 Prune2 Prxl2a Ptges3l Ptgr2 Ptp4a3 Ptprr Ptprz1 Pygb Pygm
Ramp1 Rbm24 Rbpms2 Rcsd1 Rd3 Relb Rgl1 Rgn Rin2 Rorc Rrad Rragd Rras Scg2 Sdsl Sema4b Serinc3 Serpina3b Serpina3c Serpina3g Serpina3h Serpina3i Serpina5 Serpinb6c Serpind1
Sfrp5 Sgcg Sh3bgr Slc16a9 Slc2a6 Sln Smarca1 Smyd1 Sord Sphkap Spint2 Spr Srf Srl Svil Sync Synj2 Synpo2 Tesc Tjp2 Tle5 Tlr2 Tmem176b Tmem38a Tmod1
Tnip1 Tnni3 Tnni3k Tnnt2 Tnnt3 Tox3 Tpm1 Traf1 Trdn Trim55 Trim63 Trim72 Trmt2b Tsc22d4 Txlnb Ube2ql1 Unc13b Unc13c Unc45b Uqcr10 Vcam1 Vegfb Wee1 Zbtb7c Zfp708

Down-regulated or lower (250):
Stx1a, Clspn, Hmmr, Col5a3, Tcfl5, Zcchc7, Prdm15, Col10a1, Adamts4, Pdia6, Vegfa, Has2, Lpcat1, Slc39a14, Suv39h2, Lysmd3, Smc2, Enpp3, Dzip1l, Gpr85, Cip2a, Fst, Fap, Dnajc25, Btbd3,
Pclaf, Ckap2, Inhba, Ptgs2, Srpx2, Ptges3-ps, Cmip, Pimreg, P3h4, Gzme, Tspan11, Fkbp10, Eml1, Ankrd28, Pold1, Angptl2, St8sia2, Rpl9-ps7, Fibin, Srm, Tnc, Slc2a13, Wnt5a, Tmeff1, Colec11,
Pdia5, Rap1gap2, Il10ra, 4930503L19Rik, Fam111a, Kif26b, Slc40a1, Fbln5, Il11, Tedc1, Akt3, Pbx3, Ttc9, Slc35e1, Plk4, Zfp532, Zfp9, Ostc, Lig1, Ccdc167, Itga11, Col3a1, Aspn, Slc38a4, Incenp,
Gcnt4, C1qtnf3, Adamts15, Fgf2, Skp2, Rad51ap1, Ada, Col6a3, Unc5b, Mcm3, P4hb, Gm3470, Pdzrn3, Tmem100, Nphp3, Pde4b, Wdhd1, Rps6-ps4, Sod3, P4ha3, Gm15387, Lpin3, Adamts12, Ak5, Ephb2,
Ercc6, Gjb4, Tarbp1, AIM1, Postn, Lman1, Fancb, Bcat1, Gm14399, Fbn1, Glrb, Tspan6, Mki67, Serpinf1, Xbp1, Thbs2, Ano1, Uaca, Cdr2, Gm17771, Dtl, Mrc2, Upk3b, Nr4a2, Mis18bp1,
Armcx4, Heyl, Gm21092, Mfap3l, Stil, Gm14434, Eif2ak3, Galnt4, E2f7, Bcar3, Cdca8, Col5a1, P3h1, Aig1, Serpine1, Col11a1, Ror2, Cad, Fam20a, Knl1, Grem1, Pi15, Kcp, Gm37988, Itm2a,
Ncapd3, Slit2, Depdc1a, Lrrc32, Ercc6l, Pdgfrb, Dhx33, Lca5, Kif14, Hjurp, Rcbtb2, Slc1a4, Rcc1, Gm14391, Glp1r, Eya1, Pycr1, Slc39a10, Tmem39a, Prr11, Tll1, Nrep, Kif11, Gpsm1, Nsl1,
Tgfbr3l, Ncaph, Il33, Ccna2, Dio2, Ssr2, Tpx2, Gm45062, Ckap4, Cma2, Loxl3, Rpsa-ps11, Cdca7, Sorcs2, Cd276, Klf2, Zfp354c, Dlx1, Tnrc6a, Glce, Lrrc59, Fam171b, Mogs, Npr3, Map3k1,
Sgo1, Ptprn, Slc9b2, Slc2a3, Aspa, Pwwp3a, Phyhipl, Rftn2, Nrp1, Kpna2, Top2a, Slc20a1, Cdk1, Gm10171, Aurkb, Rab33b, C2cd5, Slc10a7, Mfap3, Fkbp14, Shcbp1, Col5a2, Tnfsf11, Vash2, Hspa13,
Sec16b, Dsel, Ppp1r10, Chodl, Col7a1, Mthfd1l, Itgb3, Cdh10, Plekhh2, Mcm2, Timeless, 2610005L07Rik, Kazald1, Plk1, Nox4, Otulinl, Ltbp2, Rad51, Ncapd2, Aurka, Mcm5, Lrrc15, Piezo2, Plod2, Gp1bb

Set: Dapt Ghmt-Induced Cardiac Reprogramming GSE93585 1
Study: GSE93585
